Set: Tumorigenicity Skov3 Steroid Biosynthesis GSE145692 1
Species: Homo sapiens
Database: Enrichr library RNAseq Automatic GEO Signatures Human
Study: GSE145692
Set type: genes differentially expressed between conditions of a GEO RNA-seq study

Up-regulated or higher (250):
ABCC3, ABHD12, ABLIM3, ABTB3, ADA, ADAM12, ADAMTS1, ADAMTS3, ADAMTSL1, ADD2, ADGRE5, ADGRG1, ADPRHL1, AFF3, AHNAK, AKT3, ALDH1A1, ALDH4A1, ALPK2, AMPD2, AMPH, ANK2, ANKRD33B, ANXA8L1, APBA1,
ARFGEF3, ARID5B, ARL4C, ARMCX3, ARMCX6, ASTN2, ATP11A, ATP2B4, ATP6V1B2, AUTS2, B4GALNT1, BMF, BMI1, BMP1, BNIP3, C6orf132, CADM1, CAMK1, CAMK4, CCN1, CD9, CEMIP, CHCHD7, CNN1, CNN3,
CNOT11, CNRIP1, COL27A1, COL4A5, COL5A1, COL6A2, COL8A1, COL9A2, CREB3L1, CREB5, CRIM1, CRISPLD2, CRTAC1, CTNND2, CXCL12, DAB2, DHCR7, DMD, DMKN, DMTN, DNAJB2, DSC3, DTNA, DYSF, EDIL3,
ELAPOR2, ELOVL2, EPAS1, EPB41, F2R, FAM171A1, FARP1, FAT3, FBN2, FBXL7, FGFR2, FKBP5, FLOT1, FMN2, FOSL2, FRMD4A, FTL, GABRA3, GABRB3, GABRQ, GATA4, GFRA1, GLIPR2, GNAL, GSN,
H1-0, HBEGF, HOGA1, IGFBP5, IL11, ILDR2, IPO13, IRS2, ITGA3, KCNMA1, KRT81, LATS2, LFNG, LHX2, LIPA, LMCD1, LOXL2, LPIN1, LRRC4B, LRRN4, LYPD1, LZTS1, MAGED1, MAN1A1, MAPRE2,
MARK1, MATN2, MCAM, MEX3B, MICAL2, MKX, MMP24, MOXD1, MPP7, MSRB2, MT-CYB, MXRA7, MYEF2, MYLK, MYO3A, NCAM1, NID1, NIPAL3, NLRP1, NRG1, NT5C, NT5DC2, OGT, OLFML2A, P4HA2,
P4HB, PALM2AKAP2, PAM, PAPSS2, PCDHA1, PDGFB, PDLIM1, PDZK1, PEA15, PGAM1, PGAP4, PLAUR, PLK2, PLXDC2, PNMA2, POGLUT2, PPME1, PRSS23, PSG1, PSG3, PSG4, PSG5, PSG9, PTGR1, PYCR1,
RARRES2, RASSF2, REPIN1, REXO2, RFLNB, RHOB, RHOBTB1, ROR2, RPL31, RPS2, RTL8B, S100A2, S1PR1, SCARF2, SCD, SCN8A, SCN9A, SDC4, SEMA3B, SEMA7A, SERINC2, SERPINE1, SESN2, SFMBT2, SH3BP4,
SHISA9, SIAE, SIRPA, SLC16A3, SLC2A6, SLC44A2, SLC4A4, SLC6A6, SLCO4C1, SOX7, SPEG, SRGN, ST6GAL2, STEAP3, STMN3, SUSD1, SYK, SYNPO, SYTL2, TBC1D12, TCEAL8, TENM2, TENM4, TGFB2, TGFBI,
THBS1, TINAGL1, TJP2, TLL2, TMCO4, TMEM54, TNFAIP2, TNFRSF19, TNIK, TNS1, TRIM56, TRIM6, TRPC4, TRPM2, TSHZ3, TSPAN18, TYSND1, UBBP4, UCHL3, UGCG, ZNF22, ZNF462, ZNF536, ZNF608, ZSWIM5

Down-regulated or lower (250):
CXCL1, ARL2BP, OGFOD1, WNT7B, SOX4, MECOM, CPS1, ATXN3, PORCN, FBLN2, KRT5, CDA, MGLL, ZNF486, MISP, MFGE8, CYP1B1, AMTN, FNDC1, KLF5, PCDH9, ABHD12B, CALD1, NUDT21, KCNK1,
NSD2, TRHDE, GDA, DDAH2, ASPNAT, FAT1, AFAP1, LRPAP1, MIEN1, SPARC, SGCB, PDXK, PAPLN, FOS, SALL1, SLC7A5, TPD52L1, PPP1R1B, FGFRL1, TFAP2A, CDCP1, LIMCH1, CPNE2, PNP, MALL,
TAGLN, SCGB3A2, MFAP5, IL18, MXRA5, CLDN1, SYNE2, MAP3K6, TIMELESS, ZSCAN31, PYGL, HMGA1, FAM20C, TBC1D14, PTPRB, KCTD1, HSPB1, MEGF6, KRT14, ECI1, ITGB6, SRGAP1, IGFBP7, SFRP1, SDC1,
LAMA3, LIMA1, HES2, DOK7, RNASET2, IL6, PCSK5, HNRNPUL2, THBD, CFAP97, NLGN4X, LGALS3, GNG11, HR, C3, IDO1, HAS3, F3, HCFC1R1, TACSTD2, PRR5L, PLCD3, SOX17, DUSP4, GTPBP6,
GABRP, HERPUD1, TACC3, RPS6KA2, JAG1, KRT17, STAT3, SH3RF2, LIMK2, NRP2, RBP4, CA12, ITPRIPL2, ITGA6, GASK1B, STAT5B, BST2, COL4A4, ERBB2, LAMB3, ADAMTS15, PDS5A, PHLDA1, SLC39A8, CKB,
MT2A, MYO10, VAV3, C1orf116, CD99, TRIM2, DPYD, ARRDC3, NLRC5, LHX1, IFITM3, NID2, HMGB2, JUP, TENM1, MGAT3, COL5A2, FN1, EMP1, RAB9A, FZD8, MARCKSL1, CPT1A, MFAP3L, MYEOV,
HLA-C, SPP1, NEURL1, SLC25A6, LTBP1, SPINT2, IGFBP3, CHST2, FGFBP1, TFPI2, SPANXB1, HHLA1, ST6GAL1, H2AZ1, SORL1, CCNA2, IVNS1ABP, FRAS1, NCAPH2, FBXL16, LRRK1, RRAD, CALB1, FLRT2, RAPGEF2,
ALS2CL, NFIX, COL1A2, UBE2D3, SLC3A2, DPYSL3, FGF2, CRIP2, ZBED1, TPM2, MRLN, IFITM2, LOXL1, SH3PXD2A, SC5D, ADI1, CXCL8, UNG, RNF4, WNT7A, AKR1C3, PRPS2, HEXIM1, FGF18, ADH5,
CCND1, CYP27C1, AKR1C2, FBN1, CD320, NT5C3B, IER3, TNFRSF11B, ASRGL1, TM6SF2, DRAM1, CDH6, RHOF, ANXA3, HLA-B, TSPAN1, YARS2, AKR1C1, FBXO17, SLPI, GRB7, AKAP17A, NTN4, ZBED10P, CDKN2AIP,
RP11-807H22.6, RESF1, MAL2, CLIC3, KRT8, MMP1, GPAT3, AMIGO2, RIPK4, KRT7, SLC4A11, NGEF, TMEM47, LRATD2, ASMTL, AMFR, PLAAT4, ZFHX4, TPCN1, ZBED2, THOC6, SLC7A11, S100A4, GJA1, SYT17
